Organism: Homo sapiens
Source: Enrichr library LINCS L1000 Chem Pert
Set type: genes differentially expressed after treatment with a drug or compound
Resource: https://clue.io/

Up-regulated or higher (97):
GAS6, EIF5A, BEX1, GSTK1, MTMR11, GRHPR, C1RL, CES1, HBP1, SOD2, CTSF, NOP53, GABARAPL1, TRAPPC6A, ANKRD36B, CD93, NT5E, ARID5B, SNHG32, PGLS, PLCB4, ABCC3, CAMK2N1, SEMA3C, TM4SF1,
QARS, WDR13, MXI1, WNT5A, HSD17B2, IGBP1, BNIP3L, DUSP4, BEX4, CALCOCO1, APOD, GOLGA8B, GOLGA8H, SH3YL1, IMPDH2, LGALS8, HECA, TIMP1, OLFML2A, EFNA1, LINC00342, TCEA2, RABAC1, NPDC1, PBXIP1,
LETMD1, ETHE1, MAFF, LTBP3, EFEMP2, SCAMP1, PON2, MET, MINDY1, DEPP1, CAMLG, CPQ, IRS2, P4HTM, CITED2, HEBP1, DKK3, ABCA1, LAMC2, LDOC1, TIPARP, IFITM1, GSN, SPINK1, FOXO4,
NPEPL1, DEPTOR, H2AC6, SPATA20, GLG1, EIF4B, SSPN, TPP1, SP110, FCGRT, EFEMP1, PIK3IP1, FAXDC2, YPEL5, PAM, AZGP1, DUSP6, INHBA, TRIM2, PNRC1, KIZ, ATP9A

Down-regulated or lower (116):
ACAT2, ALOX5, ARG2, ASF1B, ASNS, ASPM, ATAD2, ATP6V1D, AURKA, AURKB, BAG2, BIRC5, BRCA1, BUB1, CCNA2, CCNB2, CDC20, CDC25A, CDC6, CDCA3, CDCA8, CDK1, CDKN3, CENPA, CENPE,
CENPN, CEP55, CKS2, CXCL14, CXCR4, DBF4, DEPDC1, DHCR24, DLGAP5, DTL, EIF2S1, ESPL1, EXO1, EZH2, FABP5, FEN1, FKBP14, GCH1, GCLM, GINS1, GINS2, GTSE1, HMMR, HSPA14, KIF14,
KIF15, KIF18B, KIF23, KIF4A, KLK11, LAPTM4B, LMNB1, LPL, LRRC59, LTF, MAD2L1, MAL, MARS1, MCM10, MEIS2, MKI67, NCAPG, NCAPG2, NCBP1, NEK2, NQO1, ORC6, PBK, PHGDH, PIMREG,
PLA2G2A, PLAC8, PLK1, PLK4, POLE2, POLR3K, PPAT, PRC1, PSAT1, PSPH, PSRC1, RACGAP1, RAD51C, RFC5, RGS1, RGS2, RMND5A, RPA3, SERPINA3, SHCBP1, SMC4, SPAG5, SPC25, SUV39H1, TAGLN,
TDG, TIMELESS, TPSAB1, TPX2, TUBB6, TUBG1, UBE2C, UBE2S, UCHL5, UGDH, VRK1, WARS1, XPOT, YKT6, YME1L1, ZWINT

Gene list: LJP005 A549 24H-GDC-0980-0.37
